CPC004 PC3 24H-oxibendazole-10.0
Homo sapiens, Enrichr library LINCS L1000 Chem Pert

Set type: genes differentially expressed after treatment with a drug or compound
Resource: https://clue.io/

Up-regulated or higher (22):
- AP1S1 (adaptor related protein complex 1 subunit sigma 1)
- AQP1 (aquaporin 1 (Colton blood group))
- BCR (BCR activator of RhoGEF and GTPase)
- BLOC1S1 (biogenesis of lysosomal organelles complex 1 subunit 1)
- CEP104 (centrosomal protein 104)
- CIB2 (calcium and integrin binding family member 2)
- CLDN7 (claudin 7)
- DPT (dermatopontin)
- EHD1 (EH domain containing 1)
- EMC7 (ER membrane protein complex subunit 7)
- ITGB3 (integrin subunit beta 3)
- KCNJ1 (potassium inwardly rectifying channel subfamily J member 1)
- NFATC3 (nuclear factor of activated T cells 3)
- NFX1 (nuclear transcription factor, X-box binding 1)
- NR2F6 (nuclear receptor subfamily 2 group F member 6)
- PHKB (phosphorylase kinase regulatory subunit beta)
- PNLIPRP2 (pancreatic lipase related protein 2 (gene/pseudogene))
- PTPRF (protein tyrosine phosphatase receptor type F)
- SGF29 (SAGA complex associated factor 29)
- ST3GAL6 (ST3 beta-galactoside alpha-2,3-sialyltransferase 6)
- VIPAS39 (VPS33B interacting protein, apical-basolateral polarity regulator, spe-39 homolog)
- ZNF512B (zinc finger protein 512B)

Down-regulated or lower (17):
AMD1, CA4, CASKIN2, CCL4, CDC16, CDKN1A, CHN2, DUSP3, EIF4EBP1, FXYD3, HDAC6, IKBKE, IQGAP1, MAPKAPK2, MYL9, PHC1, TM9SF3
